Organism: Homo sapiens
Source: Harmonizome dataset LINCS L1000 CMAP Signatures of Differentially Expressed Genes for Small Molecules
Set type: small molecule perturbation
Association: gene-small molecule associations by differential expression of gene following small molecule perturbation
Measurement: gene expression by L1000 assay

Increased expression (76):
1060P11.3, ADAM28, ALDH2, ARID4B, ATF3, BCL3, BEX1, BHLHE40, BIRC3, C4BPA, CADM1, CCL2, CCL20, CCN1, CES1, CHI3L2, COL9A3, DHRS2, DLK1, DUSP1, DUSP6, EGR1, FBLN1, FGG, GADD45B,
GPC3, GSTM3, H1-2, H2AC6, H2BC12L, H2BC21, H2BC5, H2BC7, H2BC8, HES1, HLA-DQA1, HP, ICAM1, IGFBP4, IL6ST, IRF1, JUN, KLF10, LTF, LYST, MAGEA3, MAL, MUC5B, NFKBIA, NRN1,
PLAAT4, PPBP, PRAME, PRKCB, PURA, RELB, RHOB, S100A8, SAT1, SFTPA2, SLC2A6, SLPI, SMYD3, STX18, SYNGR3, TCIM, TFF3, TKTL1, TNFAIP2, TNFAIP3, TRBC1, TSC22D1, TXNIP, WNT5A, ZBTB18,
ZFP36

Decreased expression (55):
HMGCS1, IDI1, ANXA2, CANT1, H2AX, AQP3, PDGFD, C6orf62, SCAND1, DHCR7, GATA3, ABHD2, FHL1, RPL37A, KIF14, ADIRF, DPYSL2, LHX2, SLC37A4, CRIM1, CXADR, B3GNT1, CDC20, TUBB6, HSPA1A,
POSTN, SERPINB5, MSMO1, PCK1, INSIG1, PCNA, GNPDA1, ZMYM2, ADI1, ATF5, TLCD3A, IDH1, NETO2, FERMT1, TIMP1, GREM1, TMSB15A, CXCL14, KRT6B, TYMS, PI3, THBS1, OLFM4, PXDN, HPRT1,
EFEMP1, KCTD12, PAPSS2, THBS2, METTL9

Gene set: BRD-A24643465_homoharringtonine_MCF7_6.0_h_10.0_um
